Set: CP-320650-01-3908
Species: Homo sapiens
Database: Harmonizome dataset CMAP Signatures of Differentially Expressed Genes for Small Molecules
Set type: small molecule perturbation
Association: gene-small molecule associations by differential expression of gene following small molecule perturbation
Measurement: gene expression by microarray

Increased expression (99):
- ABCA7 (ATP binding cassette subfamily A member 7)
- ABCC3 (ATP binding cassette subfamily C member 3)
- ACAP1 (ArfGAP with coiled-coil, ankyrin repeat and PH domains 1)
- ACVR1B (activin A receptor type 1B)
- ADGRA2 (adhesion G protein-coupled receptor A2)
- AHNAK (AHNAK nucleoprotein)
- ANP32CP (acidic nuclear phosphoprotein 32 family member C, pseudogene)
- APOL2 (apolipoprotein L2)
- ASIC1 (acid sensing ion channel subunit 1)
- ASIC4 (acid sensing ion channel subunit family member 4)
- ATP10B (ATPase phospholipid transporting 10B (putative))
- ATPAF2 (ATP synthase mitochondrial F1 complex assembly factor 2)
- BAX (BCL2 associated X, apoptosis regulator)
- BMP15 (bone morphogenetic protein 15)
- BRME1 (break repair meiotic recombinase recruitment factor 1)
- BUB1 (BUB1 mitotic checkpoint serine/threonine kinase)
- CASP2 (caspase 2)
- CCDC40 (coiled-coil domain 40 molecular ruler complex subunit)
- CCL17 (C-C motif chemokine ligand 17)
- CCT8 (chaperonin containing TCP1 subunit 8)
- CDC25C (cell division cycle 25C)
- CDH6 (cadherin 6)
- CDKN2A (cyclin dependent kinase inhibitor 2A)
- CDON (cell adhesion associated, oncogene regulated)
- CEACAM7 (CEA cell adhesion molecule 7)
- CPQ (carboxypeptidase Q)
- CREBBP (CREB binding lysine acetyltransferase)
- CTSS (cathepsin S)
- CTSZ (cathepsin Z)
- CYP2A6 (cytochrome P450 family 2 subfamily A member 6)
- DPT (dermatopontin)
- EFNB3 (ephrin B3)
- EGR1 (early growth response 1)
- FBN1 (fibrillin 1)
- FOXO4 (forkhead box O4)
- FSCN1 (fascin actin-bundling protein 1)
- GAB1 (GRB2 associated binding protein 1)
- GABRR2 (gamma-aminobutyric acid type A receptor subunit rho2)
- GGA1 (golgi associated, gamma adaptin ear containing, ARF binding protein 1)
- GH1 (growth hormone 1)
- GLYR1 (glyoxylate reductase 1 homolog)
- GPNMB (glycoprotein nmb)
- H4C1 (H4 clustered histone 1)
- HIRA (histone cell cycle regulator)
- HRH4 (histamine receptor H4)
- IGFBP5 (insulin like growth factor binding protein 5)
- IGKV1D-13 (immunoglobulin kappa variable 1D-13)
- IGKV3-20 (immunoglobulin kappa variable 3-20)
- KCNIP1 (potassium voltage-gated channel interacting protein 1)
- KHSRP (KH-type splicing regulatory protein)
- KIF25 (kinesin family member 25)
- KLK7 (kallikrein related peptidase 7)
- MADCAM1 (mucosal vascular addressin cell adhesion molecule 1)
- MAP1A (microtubule associated protein 1A)
- MCTP1 (multiple C2 and transmembrane domain containing 1)
- MGAT3 (beta-1,4-mannosyl-glycoprotein 4-beta-N-acetylglucosaminyltransferase)
- MLN (motilin)
- MOG (myelin oligodendrocyte glycoprotein)
- MYL4 (myosin light chain 4)
- NHERF2 (NHERF family PDZ scaffold protein 2)
- NKX2-5 (NK2 homeobox 5)
- NPAS3 (neuronal PAS domain protein 3)
- NPR1 (natriuretic peptide receptor 1)
- NRF1 (nuclear respiratory factor 1)
- NRP2 (neuropilin 2)
- PARP3 (poly(ADP-ribose) polymerase family member 3)
- PARVB (parvin beta)
- PIP5K1A (phosphatidylinositol-4-phosphate 5-kinase type 1 alpha)
- PLCH1 (phospholipase C eta 1)
- PLXNC1 (plexin C1)
- PRB4 (proline rich protein BstNI subfamily 4)
- PRKD1 (protein kinase D1)
- PTGDR2 (prostaglandin D2 receptor 2)
- PTGIS (prostaglandin I2 synthase)
- PTGS1 (prostaglandin-endoperoxide synthase 1)
- PTPN22 (protein tyrosine phosphatase non-receptor type 22)
- REM1 (RRAD and GEM like GTPase 1)
- RFC1 (replication factor C subunit 1)
- RGS14 (regulator of G protein signaling 14)
- RHBDL1 (rhomboid like 1)
- RHOH (ras homolog family member H)
- RNF126P1 (ring finger protein 126 pseudogene 1)
- RTEL1 (regulator of telomere elongation helicase 1)
- SLA (Src like adaptor)
- SLC30A3 (solute carrier family 30 member 3)
- SP100 (SP100 nuclear body protein)
- SPO11 (SPO11 initiator of meiotic double strand breaks)
- ST18 (ST18 C2H2C-type zinc finger transcription factor)
- STARD8 (StAR related lipid transfer domain containing 8)
- TEX14 (testis expressed 14, intercellular bridge forming factor)
- TMPRSS11D (transmembrane serine protease 11D)
- TP53I11 (tumor protein p53 inducible protein 11)
- TREM1 (triggering receptor expressed on myeloid cells 1)
- TULP2 (TUB like protein 2)
- USP29 (ubiquitin specific peptidase 29)
- VIPR2 (vasoactive intestinal peptide receptor 2)
- ZBED2 (zinc finger BED-type containing 2)
- ZNF37BP (zinc finger protein 37B, pseudogene)
- ZNF384 (zinc finger protein 384)

Decreased expression (98):
ACADSB, AGPAT5, AKAP12, ARID3B, BAHCC1, BBS7, BGLAP, BTBD2, C1orf115, CACNA1H, CCT6B, CD151, CDC73, CDK5, CENPM, CINP, CISH, CLDN1, CRABP1, CROT, CTNNAL1, CYC1, CYP26A1, ENTPD7, FJX1,
GALE, GNPDA1, HMGB3, IDH1, INHBB, INPP1, IPO8, ITGAV, ITPRID2, KCNN4, KIZ, LBR, LGALS3BP, LRCH1, LRIG1, LYPD3, LZTS3, MAGEF1, MAML1, MAST3, MRM1, MTHFS, MYL5, NACA4P, NBAS,
NDRG4, NEMF, NKAIN1, NLRX1, NPTX1, NPY1R, OARD1, OVGP1, PC, PDZK1, PDZRN3, PIGA, PIM2, PNRC1, PPP6R1, PRPF38B, PSD4, RAD54L2, RAP1GAP2, RIN1, RRAGB, RRN3, RUSF1, SEC61A2, SEM1,
SERPINE2, SLC20A2, SLC2A8, SLC8B1, SMPDL3B, SPOUT1, STBD1, STX5, SUZ12P1, TCERG1, TCTA, TLR2, TMEM184B, TMEM38B, TMOD3, TOR3A, TSC22D4, TSPAN15, TTC33, USP20, WDR37, ZNF227, ZNF85
